Gene set: Proglumide_SW 1088
Species: Homo sapiens
Database: Harmonizome dataset Tahoe Therapeutics Tahoe 100M Perturbation Atlas
Description: Proglumide perturbation in SW 1088 cell line (Tahoe Therapeutics)
Set type: drug perturbation
Association: gene-drug perturbation associations by differential expression of gene following drug perturbation
Measurement: gene expression by RNA-seq

Increased expression (100):
- SPARC (secreted protein acidic and cysteine rich)
- B2M (beta-2-microglobulin)
- FAM13A (family with sequence similarity 13 member A)
- VEGFA (vascular endothelial growth factor A)
- FNDC3B (fibronectin type III domain containing 3B)
- ATP13A3 (ATPase 13A3)
- TENT5A (terminal nucleotidyltransferase 5A)
- ARRDC3 (arrestin domain containing 3)
- SLC2A3 (solute carrier family 2 member 3)
- GFPT1 (glutamine--fructose-6-phosphate transaminase 1)
- RNF145 (ring finger protein 145)
- RYBP (RING1 and YY1 binding protein)
- TNKS (tankyrase)
- PABPC1 (poly(A) binding protein cytoplasmic 1)
- KMT2E (lysine methyltransferase 2E (inactive))
- ZCCHC7 (zinc finger CCHC-type containing 7)
- PIAS1 (protein inhibitor of activated STAT 1)
- HILPDA (hypoxia inducible lipid droplet associated)
- COPA (coat protein complex I subunit alpha)
- UGCG (UDP-glucose ceramide glucosyltransferase)
- GOLGA4 (golgin A4)
- ELL2 (elongation factor for RNA polymerase II 2)
- PDIA3 (protein disulfide isomerase family A member 3)
- PDIA6 (protein disulfide isomerase family A member 6)
- CALR (calreticulin)
- GPBP1 (GC-rich promoter binding protein 1)
- FXR1 (FMR1 autosomal homolog 1)
- HNRNPC (heterogeneous nuclear ribonucleoprotein C)
- MSN (moesin)
- RAB1A (RAB1A, member RAS oncogene family)
- SRP54 (signal recognition particle 54)
- XPO1 (exportin 1)
- TMEM167A (transmembrane protein 167A)
- ZNF148 (zinc finger protein 148)
- NOP58 (NOP58 ribonucleoprotein)
- SSBP2 (single stranded DNA binding protein 2)
- IL6 (interleukin 6)
- KCNMA1 (potassium calcium-activated channel subfamily M alpha 1)
- TPM2 (tropomyosin 2)
- YWHAQ (tyrosine 3-monooxygenase/tryptophan 5-monooxygenase activation protein theta)
- DDX1 (DEAD-box helicase 1)
- PHF21A (PHD finger protein 21A)
- TNKS2 (tankyrase 2)
- HOMER2 (homer scaffold protein 2)
- RPS6 (ribosomal protein S6)
- OPTN (optineurin)
- BNIP3 (BCL2 interacting protein 3)
- SETD5 (SET domain containing 5)
- BASP1 (brain abundant membrane attached signal protein 1)
- TRA2A (transformer 2 alpha homolog)
- ZRANB2 (zinc finger RANBP2-type containing 2)
- UBE2B (ubiquitin conjugating enzyme E2 B)
- RIOK3 (RIO kinase 3)
- RPL12 (ribosomal protein L12)
- RPS8 (ribosomal protein S8)
- PRRC1 (proline rich coiled-coil 1)
- POLR2B (RNA polymerase II subunit B)
- ACBD3 (acyl-CoA binding domain containing 3)
- CTNNA1 (catenin alpha 1)
- FOSL1 (FOS like 1, AP-1 transcription factor subunit)
- RARS1 (arginyl-tRNA synthetase 1)
- RORA (RAR related orphan receptor A)
- NEDD4L (NEDD4 like E3 ubiquitin protein ligase)
- RAB8B (RAB8B, member RAS oncogene family)
- BNIP3L (BCL2 interacting protein 3 like)
- RPL21 (ribosomal protein L21)
- HERPUD1 (homocysteine inducible ER protein with ubiquitin like domain 1)
- PIK3C3 (phosphatidylinositol 3-kinase catalytic subunit type 3)
- MTREX (Mtr4 exosome RNA helicase)
- CNOT1 (CCR4-NOT transcription complex subunit 1)
- TMEM39A (transmembrane protein 39A)
- ARID4B (AT-rich interaction domain 4B)
- HSP90AB1 (heat shock protein 90 alpha family class B member 1)
- PDE4D (phosphodiesterase 4D)
- NALF1 (NALCN channel auxiliary factor 1)
- VGLL4 (vestigial like family member 4)
- CCNI (cyclin I)
- UBE2D3 (ubiquitin conjugating enzyme E2 D3)
- CD109 (CD109 molecule)
- PTGES2 (prostaglandin E synthase 2)
- SKIC3 (SKI3 subunit of superkiller complex)
- ESYT2 (extended synaptotagmin 2)
- NME7 (NME/NM23 family member 7)
- COG6 (component of oligomeric golgi complex 6)
- CYLD (CYLD lysine 63 deubiquitinase)
- POLR2A (RNA polymerase II subunit A)
- RALA (RAS like proto-oncogene A)
- PPIL4 (peptidylprolyl isomerase like 4)
- PAPOLA (poly(A) polymerase alpha)
- RARS2 (arginyl-tRNA synthetase 2, mitochondrial)
- FTH1 (ferritin heavy chain 1)
- TFDP2 (transcription factor Dp-2)
- NT5C3A (5'-nucleotidase, cytosolic IIIA)
- CST3 (cystatin C)
- MAP3K13 (mitogen-activated protein kinase kinase kinase 13)
- NRBP1 (nuclear receptor binding protein 1)
- RSAD2 (radical S-adenosyl methionine domain containing 2)
- GBE1 (1,4-alpha-glucan branching enzyme 1)
- RACK1 (receptor for activated C kinase 1)
- TIMP2 (TIMP metallopeptidase inhibitor 2)

Decreased expression (100):
COL6A3 TGFBI FN1 VIM GLIS3 HLA-B LOXL2 TMSB10 HMGA2 AHNAK LOX COL5A1 SEMA5A ZC3HAV1 COL6A2 ERRFI1 MAP4K4 TIMP3 DCBLD2 VCL CALD1 AGAP1 CDK6 ASPH NRXN3
RASAL2 CLTC PSD3 F3 AOPEP TRIO P4HA2 TPM4 CALU MAP4 PPP6R3 ANKRD12 CDH13 ANXA2 NRP1 HIPK2 SERPINE2 SLC4A7 FAM20C VEGFC ZEB2 CD44 SEMA3A OSMR CAV1
FKBP10 LOC112694756 ELF2 AHR CADM1 CUL3 TNNC1 USP34 RICTOR MBD5 PTK2 SRPK2 DPYD ALK MAPK8 SMAD3 FBXW7 COL7A1 RAI14 HP1BP3 TPT1 ANKIB1 ITPR2 MACF1 ETS1
ETV6 SEC31A SETBP1 CAVIN1 FLNA ANTXR2 TNS3 HNRNPA2B1 ENO1 SERPINE1 APP KMT2C RPL35A EXT1 RPS6KC1 NPC1 SPATS2L FAF1 PIK3R3 PXMP2 ANKRD28 SPTBN1 FSCN1 IMMP2L ITGB1
